# Rizatriptan

Organism: Homo sapiens
Source: Enrichr library LINCS L1000 Chem Pert Consensus Sigs
Set type: genes differentially expressed after treatment with a drug or compound
Resource: https://maayanlab.cloud/sigcom-lincs/#/Download

Up-regulated or higher (246):
ABCC4, ADARB1, ADCY1, ADGRF5, ADK, AIDA, ALCAM, ALOX5, AMIGO2, ANAPC13, ANXA4, AQP3, ARG1, ARG2, ARNT2, ATAD2, ATP5F1E, ATXN10, AURKA, AURKB, BHMT, BIRC3, BRIP1, C4BPA, CALD1,
CASP3, CBX3, CCNA2, CCNB2, CCND2, CCNE2, CCR2, CD40, CD44, CD48, CDK1, CDKN3, CFH, CHN1, CHST15, CHST2, CIT, CITED2, CKB, CNPY3, COA3, COBLL1, CPE, CRIP2, CXCL1,
CXCL14, CXCL2, CXCL9, CYCS, CYFIP2, CYP4B1, DDAH1, DEGS1, DLC1, DLGAP5, DNAJC12, DPYD, EFEMP1, EHF, ENO3, EPB41L4B, EVI2A, EXOC5, FAM149A, FEN1, FGFR2, FKBP4, FKBP5, FOLR1, FOXM1,
FRZB, FTSJ1, FXYD2, GALNT14, GALNT3, GATA3, GCH1, GJA1, GLO1, GNAI1, GNAS, GNG11, GNMT, GPRC5C, GRB7, GRWD1, GTSE1, GUCY1A1, HABP2, HLA-DOB, HMGN3, HOMER2, HOXD1, HPN, HSPA8,
HSPB8, ID1, IDO1, IFITM1, IGFBP1, IL1RAP, IL7R, IPO13, ISG15, ISL1, JADE2, JCHAIN, JUP, KCNS3, KIF11, KIF18B, KIF20A, KMO, L1CAM, LAMA5, LAPTM4B, LGR5, LPAR1, LSM2, LSM5,
LY6E, MAD2L1, MAOA, MCM10, MCTP2, MET, MMP9, MN1, MPC1, MPC2, MPZL2, MSH2, MYO1B, MYOF, NDC80, NEDD9, NEIL3, NELFCD, NETO2, NMU, NNMT, NRP1, NUAK1, NUSAP1, NVL,
NXN, ODC1, OIP5, OSBPL3, PAIP2B, PBX3, PCSK1N, PDE10A, PEG10, PFKP, PHF10, PHTF2, PIMREG, PLA2G4A, PLK1, PMM2, PODXL, POLE2, POLR2I, PON3, PPOX, PPP1R1A, PPP1R3C, PRAME, PRDX4,
PRIM1, PRKD3, PRPF4, PSMA2, PTP4A3, PTPN3, PXN, RAB38, RACGAP1, RAD51AP1, RAD51C, RCAN2, RFC2, RGCC, RIPK4, RNASE1, RPA3, RRAS2, RRM2, RTN1, S100A2, SCGB2A1, SDC1, SELENOW, SGPP1,
SHMT1, SIK1, SLC19A2, SLC22A1, SLC37A4, SLC39A8, SLC3A1, SLCO1B3, SLCO4A1, SMS, SNX10, SORBS2, SPC25, SPP1, SPRED2, SST, ST18, STK39, STS, SYNGR2, TBC1D9, TCIM, TESK1, TFPI2, TGFB1,
TIMCC, TIMM9, TLE1, TNFAIP8, TNFSF10, TNIP1, TOP2A, TOR3A, TPPP3, TSC22D1, TSPAN4, TSPYL5, UBE2C, UBR7, USP13, VAMP8, WFDC2, WWC1, YBX3, ZBTB16, ZNF395

Down-regulated or lower (246):
EFNB2, FADS2, ZNF721, SOX9, DDIT3, EIF5A, ABHD6, ACADVL, ARHGEF3, ATP9A, DSG3, RAP1GAP, CLU, HTR2B, FUS, OSR2, TPM2, ABCA8, ARHGAP6, NFAT5, PNISR, STEAP1, CH25H, STC2, CDH2,
CTTN, ATP1B3, SRPX2, PAK1, SLC26A2, SLC16A1, MAGEA3, IL32, BAALC, LMO4, IER3, FBXO2, PRSS3, RBM6, ECHDC2, AMDHD2, ACSS3, PLAUR, INSR, PLP1, FGFR1, SATB2, TF, GAB2, IRS2,
BLVRB, ENG, MPPED2, TAOK1, SLC7A11, COL5A2, WIF1, SRPX, NTS, SERPINA3, TCF7, ABCG2, GPM6B, LY6D, AGR2, CNTN1, CTNNA2, MSX1, MT1X, S100A7, CXCL5, CX3CR1, TPP1, GOLGA8H, NRCAM,
ARL14, CST3, SNAP25, DSC2, IER5, FABP4, EDN3, TNFRSF10B, TRPS1, AFF1, INPP4B, GZMB, KLK6, DIRAS3, ALDH2, KRT16, HP, LDLR, CLEC11A, AGT, FCGRT, PEG3, DACT1, USP7, OLFML3,
TMEM100, PRF1, SQSTM1, GOLGA8A, PHYH, CXCL12, BBX, DOK5, TYROBP, PLSCR4, TFF1, SERPING1, MBOAT7, RHCG, TBX3, MYO15B, PADI2, GLDC, ESR1, CCN2, CXCL8, CDKN1A, HMOX1, NR1D2, PPIF,
RELB, DSP, LAMA3, COLEC12, CTSB, CEACAM5, CDH17, CREBBP, MRC2, ID4, GOLM1, G0S2, TSPAN5, IL17RB, LMO2, HEATR1, KDSR, MCOLN1, AKR1B10, CLCN7, MYH10, FGF9, EPHX1, RABGGTB, TBC1D4,
SGPL1, TNFAIP3, RAB11FIP2, GAS7, JMJD6, SRSF5, MICAL1, SELENOP, TKT, PCSK5, RBP1, ROBO1, PPFIA1, FCER1G, NOVA1, SFRP1, CES1, SERINC3, LAMA4, SPINK2, RETSAT, CCK, SPTBN1, ANXA5, MAGEA6,
CHI3L2, CDC20, ALDH1A1, SLC26A3, S100P, SERPINE2, LDB2, AKAP12, AKR7A2, MAFF, MAGEA1, CD81, EGR1, IMPDH2, NPIPA1, CTSA, SFRP4, CRAT, PI3, RNH1, SERINC5, EMX2, PBX1, STAR, NPIPB3,
TFPI, ARID4B, SERPINB1, POR, KLK10, MED1, AHNAK, DYNC1LI2, GULP1, MYBPC1, MAST2, CLIC5, ISLR, TRAF3IP2, PSAP, LRP10, TFF3, DLST, HERPUD1, COL6A1, CEPT1, WNT5A, FABP7, ADAMTS5, EFEMP2,
F13A1, TGFBR3, GAS1, TSPO, RNASE2, HMGCS1, SPRR2B, TM4SF20, XYLT1, PALLD, NR0B1, PTX3, ZNF160, COX7A1, TFF2, RBP4, ADAM12, MAGEA11, PROM1, CHRDL1, GSTP1
